# CPC006 HCC515 6H-BRD-K04853698-10.0

Organism: Homo sapiens
Source: Enrichr library LINCS L1000 Chem Pert
Set type: genes differentially expressed after treatment with a drug or compound
Resource: https://clue.io/

Up-regulated or higher (144):
ABCA6, ADAMTS7, ADCYAP1, AGO2, AK2, AKR1B1, AKR1C3, ANKRA2, ANKRD36BP2, ANP32A, AP2S1, APOE, AQP1, ARHGAP28, ARHGAP33, ARHGAP35, ARHGEF3, ARID5B, ARIH1, ARMC1, ART1, ATP11A, ATP1A1, ATP2C1, ATP5F1D,
ATXN10, AURKA, BATF, BCLAF1, BMP10, BTBD2, C11orf71, C5, CA14, CACNG4, CACNG5, CALU, CAPG, CARMIL1, CASP10, CBFA2T2, CBLL1, CCDC59, CCHCR1, CCL25, CCR9, CD44, CDC40, CDH3, CDV3,
CEP72, CEP76, CERS4, CHD8, CLDN7, CPD, CST8, CYP51A1, DDC, DDX10, DDX28, DDX31, DERA, DHRS7, DLGAP4, DMWD, DNAI2, DSG2, EDA, EDA2R, EDEM3, EIF4E, EMC7, EN1, ENDOU,
EPHA3, EPPK1, FAIM, FBXL12, FN1, FOXC2, FZD3, GPR107, GTF2H2B, HDAC6, HEMK1, HNF4G, HNRNPAB, HOMER2, HOXA1, HTR5A, IFNGR1, JPT2, KCNK1, L1CAM, LAMB4, LAP3, LOX, LOXL3, MCM3,
NABP1, NOTCH1, NPAT, NPM1, OPRM1, P4HTM, PHKB, PLCE1, PLSCR2, PLXDC1, PLXNA1, PPP2R5B, PPP2R5C, PRCP, PRKAG2, PRPF18, PTK2B, PTMA, PWP1, QKI, RAD50, RAD51C, RAP1GAP, REEP5, RFX1,
RGS5, RIMS2, RNASEH2A, RPL18, SFI1, SFN, SH3BP5, SLC14A2, SLC26A1, SLC29A1, SLC30A10, SLC38A6, SYK, SYTL2, TMT1A, TRIM13, UBQLN2, UTP14A, ZNF768

Down-regulated or lower (57):
ABCC6, ABCC8, ABCD1, ACOT7, ALAD, APPBP2, ARHGAP25, ARL3, ATF7IP, ATP5PO, ATP6V1D, B4GALT7, BBIP1, BCAT2, BLOC1S1, BMAL1, BMP8B, CASP2, CD53, CDC14A, CDC16, CENPC, CPLANE1, CRB1, CXCR1,
DAXX, DEGS1, DHRS2, DLGAP1, DOCK6, EGFR, EIF2B3, ELP5, EML3, EPHB1, FBXO5, FXYD6, GFI1B, GOLGA7, GTF2A2, GTF2E2, GTPBP4, H2BC12, HESX1, LRRC15, LSR, LYRM1, MRGBP, NELFB, PRR5,
QTMAN, RAB5IF, RETREG2, RRN3, SNHG20, STAT5B, SUGCT
